Set: Pyridoxine_NCI-H1792
Species: Homo sapiens
Database: Harmonizome dataset Tahoe Therapeutics Tahoe 100M Perturbation Atlas
Description: Pyridoxine perturbation in NCI-H1792 cell line (Tahoe Therapeutics)
Set type: drug perturbation
Association: gene-drug perturbation associations by differential expression of gene following drug perturbation
Measurement: gene expression by RNA-seq

Increased expression (100):
- AKAP12 (A-kinase anchoring protein 12)
- GAPDH (glyceraldehyde-3-phosphate dehydrogenase)
- LOX (lysyl oxidase)
- NDRG1 (N-myc downstream regulated 1)
- ITGA2 (integrin subunit alpha 2)
- NAV2 (neuron navigator 2)
- ESYT2 (extended synaptotagmin 2)
- PRELID2 (PRELI domain containing 2)
- SOD2 (superoxide dismutase 2)
- GBE1 (1,4-alpha-glucan branching enzyme 1)
- FN1 (fibronectin 1)
- AHNAK (AHNAK nucleoprotein)
- FAM13A (family with sequence similarity 13 member A)
- ENO1 (enolase 1)
- PLOD2 (procollagen-lysine,2-oxoglutarate 5-dioxygenase 2)
- ELL2 (elongation factor for RNA polymerase II 2)
- KCNMA1 (potassium calcium-activated channel subfamily M alpha 1)
- ABTB2 (ankyrin repeat and BTB domain containing 2)
- GPRC5A (G protein-coupled receptor class C group 5 member A)
- BNIP3L (BCL2 interacting protein 3 like)
- CA12 (carbonic anhydrase 12)
- PSD3 (pleckstrin and Sec7 domain containing 3)
- SMAD3 (SMAD family member 3)
- KTN1 (kinectin 1)
- LOXL2 (lysyl oxidase like 2)
- APLP2 (amyloid beta precursor like protein 2)
- NGLY1 (N-glycanase 1)
- LDHA (lactate dehydrogenase A)
- ERRFI1 (ERBB receptor feedback inhibitor 1)
- FLNB (filamin B)
- TENT5A (terminal nucleotidyltransferase 5A)
- ITGAV (integrin subunit alpha V)
- WWTR1 (WW domain containing transcription regulator 1)
- PIAS2 (protein inhibitor of activated STAT 2)
- P4HA1 (prolyl 4-hydroxylase subunit alpha 1)
- ARHGAP5 (Rho GTPase activating protein 5)
- ITPR1 (inositol 1,4,5-trisphosphate receptor type 1)
- LRRFIP1 (LRR binding FLII interacting protein 1)
- PLIN2 (perilipin 2)
- BHLHE40 (basic helix-loop-helix family member e40)
- MYC (MYC proto-oncogene, bHLH transcription factor)
- UBR5 (ubiquitin protein ligase E3 component n-recognin 5)
- MEF2A (myocyte enhancer factor 2A)
- GFPT2 (glutamine--fructose-6-phosphate transaminase 2)
- HIVEP2 (HIVEP zinc finger 2)
- KDM7A (lysine demethylase 7A)
- MT2A (metallothionein 2A)
- PTTG1IP (PTTG1 interacting protein)
- GPAT3 (glycerol-3-phosphate acyltransferase 3)
- ADAMTS14 (ADAM metallopeptidase with thrombospondin type 1 motif 14)
- PPFIBP1 (PPFIB scaffold protein 1)
- PDGFA (platelet derived growth factor subunit A)
- MAST4 (microtubule associated serine/threonine kinase family member 4)
- SFTPA2 (surfactant protein A2)
- OS9 (OS9 endoplasmic reticulum lectin)
- MAGI2 (membrane associated guanylate kinase, WW and PDZ domain containing 2)
- DST (dystonin)
- ANXA1 (annexin A1)
- NFATC2 (nuclear factor of activated T cells 2)
- JARID2 (jumonji and AT-rich interaction domain containing 2)
- KLF6 (KLF transcription factor 6)
- GYS1 (glycogen synthase 1)
- DCBLD2 (discoidin, CUB and LCCL domain containing 2)
- PDK3 (pyruvate dehydrogenase kinase 3)
- UBA6 (ubiquitin like modifier activating enzyme 6)
- GRB10 (growth factor receptor bound protein 10)
- BACE2 (beta-secretase 2)
- SLC6A6 (solute carrier family 6 member 6)
- BNIP3 (BCL2 interacting protein 3)
- ANXA2 (annexin A2)
- ZNF292 (zinc finger protein 292)
- MTR (5-methyltetrahydrofolate-homocysteine methyltransferase)
- PHLDA1 (pleckstrin homology like domain family A member 1)
- PFKP (phosphofructokinase, platelet)
- KLF7 (KLF transcription factor 7)
- CDCP1 (CUB domain containing protein 1)
- LMAN1 (lectin, mannose binding 1)
- PPP1R15A (protein phosphatase 1 regulatory subunit 15A)
- AGPAT5 (1-acylglycerol-3-phosphate O-acyltransferase 5)
- ANO6 (anoctamin 6)
- ARFGEF3 (ARFGEF family member 3)
- CD109 (CD109 molecule)
- LHFPL2 (LHFPL tetraspan subfamily member 2)
- C1GALT1 (core 1 synthase, glycoprotein-N-acetylgalactosamine 3-beta-galactosyltransferase 1)
- RAB8B (RAB8B, member RAS oncogene family)
- HDAC9 (histone deacetylase 9)
- SDK1 (sidekick cell adhesion molecule 1)
- CAMK2D (calcium/calmodulin dependent protein kinase II delta)
- ZNF638 (zinc finger protein 638)
- RAI14 (retinoic acid induced 14)
- MXI1 (MAX interactor 1, dimerization protein)
- DIP2C (DIP2 acetate--CoA ligase C (putative))
- FHIP1A (FHF complex subunit HOOK interacting protein 1A)
- PTPRM (protein tyrosine phosphatase receptor type M)
- SEMA4B (semaphorin 4B)
- PGK1 (phosphoglycerate kinase 1)
- CHD1L (chromodomain helicase DNA binding protein 1 like)
- TXNIP (thioredoxin interacting protein)
- RARB (retinoic acid receptor beta)
- FAM20C (FAM20C golgi associated secretory pathway kinase)

Decreased expression (100):
- TMSB10 (thymosin beta 10)
- NRG1 (neuregulin 1)
- GLCCI1 (glucocorticoid induced 1)
- DPYD (dihydropyrimidine dehydrogenase)
- PTPN12 (protein tyrosine phosphatase non-receptor type 12)
- CDH13 (cadherin 13)
- CD55 (CD55 molecule (Cromer blood group))
- NAMPT (nicotinamide phosphoribosyltransferase)
- SRGAP1 (SLIT-ROBO Rho GTPase activating protein 1)
- CSGALNACT1 (chondroitin sulfate N-acetylgalactosaminyltransferase 1)
- NRP1 (neuropilin 1)
- VRK2 (VRK serine/threonine kinase 2)
- IGFBP3 (insulin like growth factor binding protein 3)
- PID1 (phosphotyrosine interaction domain containing 1)
- RASSF8 (Ras association domain family member 8)
- NUMB (NUMB endocytic adaptor protein)
- SIPA1L1 (signal induced proliferation associated 1 like 1)
- TFPI2 (tissue factor pathway inhibitor 2)
- OSMR (oncostatin M receptor)
- PTGS2 (prostaglandin-endoperoxide synthase 2)
- CAMK1D (calcium/calmodulin dependent protein kinase ID)
- ABCA6 (ATP binding cassette subfamily A member 6)
- ZMYND8 (zinc finger MYND-type containing 8)
- KDM2A (lysine demethylase 2A)
- WSB1 (WD repeat and SOCS box containing 1)
- FUT8 (fucosyltransferase 8)
- CLMP (CXADR like cell adhesion molecule)
- ATG7 (autophagy related 7)
- FRMD4A (FERM domain containing 4A)
- TRPS1 (transcriptional repressor GATA binding 1)
- PAPPA (pappalysin 1)
- NAV3 (neuron navigator 3)
- STXBP5 (syntaxin binding protein 5)
- SERPINE2 (serpin family E member 2)
- KYNU (kynureninase)
- DNAJC1 (DnaJ heat shock protein family (Hsp40) member C1)
- MAP3K5 (mitogen-activated protein kinase kinase kinase 5)
- SCD (stearoyl-CoA desaturase)
- PLCB1 (phospholipase C beta 1)
- GLIS3 (GLIS family zinc finger 3)
- ABCA1 (ATP binding cassette subfamily A member 1)
- PTMA (prothymosin alpha)
- DNER (delta/notch like EGF repeat containing)
- PDE4D (phosphodiesterase 4D)
- MTSS1 (MTSS I-BAR domain containing 1)
- RABGEF1 (RAB guanine nucleotide exchange factor 1)
- S100A6 (S100 calcium binding protein A6)
- GNB1 (G protein subunit beta 1)
- ETV6 (ETS variant transcription factor 6)
- PRRX1 (paired related homeobox 1)
- COL12A1 (collagen type XII alpha 1 chain)
- RALA (RAS like proto-oncogene A)
- NCOA7 (nuclear receptor coactivator 7)
- MSRB3 (methionine sulfoxide reductase B3)
- MECOM (MDS1 and EVI1 complex locus)
- TMEM165 (transmembrane protein 165)
- HMGCS1 (3-hydroxy-3-methylglutaryl-CoA synthase 1)
- PARD3 (par-3 family cell polarity regulator)
- MAPK8 (mitogen-activated protein kinase 8)
- PCNX1 (pecanex 1)
- BMERB1 (bMERB domain containing 1)
- ZBTB20 (zinc finger and BTB domain containing 20)
- ANK3 (ankyrin 3)
- ZNF804A (zinc finger protein 804A)
- HSPA5 (heat shock protein family A (Hsp70) member 5)
- ZNF609 (zinc finger protein 609)
- RAP1B (RAP1B, member of RAS oncogene family)
- ANTXR2 (ANTXR cell adhesion molecule 2)
- SREBF2 (sterol regulatory element binding transcription factor 2)
- NFAT5 (nuclear factor of activated T cells 5)
- RICTOR (RPTOR independent companion of MTOR complex 2)
- SP100 (SP100 nuclear body protein)
- SEMA3A (semaphorin 3A)
- BMPR2 (bone morphogenetic protein receptor type 2)
- CUX1 (cut like homeobox 1)
- SOS2 (SOS Ras/Rho guanine nucleotide exchange factor 2)
- TIMP1 (TIMP metallopeptidase inhibitor 1)
- PTGIS (prostaglandin I2 synthase)
- RBMS3 (RNA binding motif single stranded interacting protein 3)
- IMMP2L (inner mitochondrial membrane peptidase subunit 2)
- SGIP1 (SH3GL interacting endocytic adaptor 1)
- CXCL8 (C-X-C motif chemokine ligand 8)
- ANTXR1 (ANTXR cell adhesion molecule 1)
- ANKRD28 (ankyrin repeat domain 28)
- HMGA2 (high mobility group AT-hook 2)
- STAT1 (signal transducer and activator of transcription 1)
- BCAS3 (BCAS3 microtubule associated cell migration factor)
- IL1B (interleukin 1 beta)
- IFI44 (interferon induced protein 44)
- STRN3 (striatin 3)
- GFPT1 (glutamine--fructose-6-phosphate transaminase 1)
- ANXA10 (annexin A10)
- ASH1L (ASH1 like histone lysine methyltransferase)
- GPC6 (glypican 6)
- PCNX4 (pecanex 4)
- AGAP1 (ArfGAP with GTPase domain, ankyrin repeat and PH domain 1)
- PITPNC1 (phosphatidylinositol transfer protein cytoplasmic 1)
- EIF5B (eukaryotic translation initiation factor 5B)
- CEMIP (cell migration inducing hyaluronidase 1)
- PRR16 (proline rich 16)
